Organism: Homo sapiens
Source: Harmonizome dataset LINCS L1000 CMAP Signatures of Differentially Expressed Genes for Small Molecules
Set type: small molecule perturbation
Association: gene-small molecule associations by differential expression of gene following small molecule perturbation
Measurement: gene expression by L1000 assay

Increased expression (81):
S100P, NEDD9, TRIM2, MYBPC1, CYP1B1, TACSTD2, VCAM1, RBM47, MAL, EMP1, HNMT, PLA2G2A, SRPX, MGLL, CLC, PDCD4, DSP, SCUBE2, AMIGO2, FGFR2, 1060P11.3, IGFBP7, CCNG2, MACROH2A1, SH3YL1,
PPIC, DPYSL2, PPARG, MEF2C, TFAP2B, ALDOA, RNF130, TBC1D9, SLC38A1, KRT19, PRSS2, CD9, KRT18, PNRC1, BTG2, CDH1, TXNIP, TSPAN12, MAPT, PTER, GREM1, SRI, FBXO21, LDHB, NBR1,
MYO6, AQP3, C2CD5, NR3C1, AGR2, TRAPPC6A, LGALS3, MMP7, PDZK1IP1, EXPH5, PPL, EPHB2, MXI1, TRIM8, RPL38, ATP6V0E1, DCN, QPCT, SATB2, HSPA2, CTDSP2, LUM, ERBB3, TP53, COPS7A,
SMAD3, SLC2A10, MYC, PMP22, TFF1, TFF3

Decreased expression (69):
PLN, CXADR, BAG2, MAFB, COL4A5, GTF2A2, ABCB6, TFRC, ENG, HIGD1A, DKK1, CA12, RAB5IF, IKZF1, SELENOP, C3AR1, COTL1, PRSS8, AHSG, DEGS1, AK1, CXCL10, PRR16, GCH1, KRT15,
TMEM70, CORO1A, MLLT11, PEG10, S100A9, LTF, EFNB2, EPHA3, APOE, ODC1, APOA2, CITED2, HMGCS2, SERPINA1, TCN1, ZNF395, TBX2, PSMB5, PTN, G0S2, S100A8, OXA1L, TLR4, LPAR6, CRABP1,
MAGEA6, ASCL1, YWHAZ, CCR5, DLK1, AGT, NQO1, FLRT3, NVL, TIGAR, CREG1, C7, GBP1, PRG2, MAGEA3, JMJD6, CD74, CD24, VWA1

Gene list: BRD-K02708799_GSK-1059615_MCF7_24_h_0.04_um
